Gene set: CPC003 VCAP 24H-vinblastine sulfate-10.0
Species: Homo sapiens
Database: Enrichr library LINCS L1000 Chem Pert
Set type: genes differentially expressed after treatment with a drug or compound
Resource: https://clue.io/

Up-regulated or higher (92):
SERPINB13, ZNF83, TANC2, SRC, SPR, CAPRIN1, SPINK2, VIPAS39, HADHA, CHIC2, PRLH, COL5A1, ASB1, PPP1R14B, ANKRD27, ARID3B, GPATCH3, PSMD10, ZNF79, DNAH9, IFT74, CD47, CD84, C2CD5, RPA1,
DTX2, CDC14B, PHGDH, ZNHIT2, PSME2, LDLRAP1, ZNF783, HUS1, CTRB2, PDE4A, ITPR1, TMEM230, EGFR, ZNHIT6, TALDO1, BTF3P11, CDC42EP1, GM2A, KCNF1, ASB4, CBLL1, IDH2, PRX, NPHP4, NPEPL1,
XK, HOMER2, CMAS, CD4, ARHGDIB, AP3S2, MAGEB2, BET1, HROB, GBE1, ERG28, RREB1, PRNP, GUCA2B, IDH1, AGPAT4, DAXX, AURKA, TFDP1, JPT2, REEP4, NQO2, DICER1, RPN1, BTN3A1,
ANGEL2, NOX4, NTRK2, BNC2, TAX1BP1, ALG6, AOX1, AKAP8, FUT9, FAM234B, ZNF821, CCHCR1, ENPP1, AK2, PTGDR, NR3C1, CDC14A

Down-regulated or lower (36):
- AGER (advanced glycosylation end-product specific receptor)
- ANGPT2 (angiopoietin 2)
- ANO10 (anoctamin 10)
- ART3 (ADP-ribosyltransferase 3 (inactive))
- ATG3 (autophagy related 3)
- C2orf72 (chromosome 2 open reading frame 72)
- CACNA1C (calcium voltage-gated channel subunit alpha1 C)
- CACNB1 (calcium voltage-gated channel auxiliary subunit beta 1)
- CALD1 (caldesmon 1)
- CAMK2G (calcium/calmodulin dependent protein kinase II gamma)
- CASC3 (CASC3 exon junction complex subunit)
- CPNE6 (copine 6)
- CYP1A1 (cytochrome P450 family 1 subfamily A member 1)
- DENND3 (DENN domain containing 3)
- DRD3 (dopamine receptor D3)
- EID1 (EP300 interacting inhibitor of differentiation 1)
- EIF2B3 (eukaryotic translation initiation factor 2B subunit gamma)
- ESR1 (estrogen receptor 1)
- EVA1B (eva-1 homolog B)
- GNA11 (G protein subunit alpha 11)
- GRN (granulin precursor)
- H3C8 (H3 clustered histone 8)
- HNRNPL (heterogeneous nuclear ribonucleoprotein L)
- HRH3 (histamine receptor H3)
- ICAM1 (intercellular adhesion molecule 1)
- KCNJ12 (potassium inwardly rectifying channel subfamily J member 12)
- NFIB (nuclear factor I B)
- NMT1 (N-myristoyltransferase 1)
- NR0B1 (nuclear receptor subfamily 0 group B member 1)
- NR0B2 (nuclear receptor subfamily 0 group B member 2)
- PAFAH1B3 (platelet activating factor acetylhydrolase 1b catalytic subunit 3)
- PHC1 (polyhomeotic homolog 1)
- TACC2 (transforming acidic coiled-coil containing protein 2)
- TAF1D (TATA-box binding protein associated factor, RNA polymerase I subunit D)
- TBP (TATA-box binding protein)
- TIMM9 (translocase of inner mitochondrial membrane 9)
